Organism: Homo sapiens
Source: Harmonizome dataset LINCS L1000 CMAP CRISPR Knockout Consensus Signatures
Set type: gene perturbation
Association: gene-gene associations by differential expression of gene A following perturbation of gene B
Measurement: gene expression by L1000 assay

Increased expression (250):
BCHE, EPHB2, SUB1, PLA2G2A, IGFBP1, RAD23B, DEGS1, NUSAP1, LSM5, GAL, MAOA, MGP, PDLIM3, FABP1, METRN, KCND3, OLFM1, PRKACB, PLN, PTP4A2, NUCKS1, SH3BGRL, FADS1, SERPINF1, KLHL23,
DES, ALDH1A2, CHP1, ANP32E, SRC, NELL2, TGM2, H2AZ2, PBX1, TFPI, SDC2, DLGAP5, CCL19, YEATS4, RAPSN, NVL, CPVL, HSD11B1, RTN1, MBNL1, ACAT2, HNRNPA3, FRS2, FXYD6, CDKN2C,
PRR7, FGL2, SEPTIN7, PBK, ENO2, CDCA4, LGALS1, SORBS1, TGFB1I1, RLIG1, XPO7, PPP1CB, CKAP2, FASN, DHFR, SLC3A1, SPON2, CXCL9, PCGF2, NR2F2, OIP5, RPS4Y1, ELOVL6, ARID4A, LBR,
EIF4E, RNASE6, LRP4, TMEM158, ACTG2, PACSIN3, EMP3, CHN2, GRB14, TMT1A, MPHOSPH9, SPCS3, BNIP3, GINS1, RBM8A, LMNB1, C7, SLC38A4, HAT1, PWP1, PRKCB, CPS1, SCUBE2, TSPYL5, SLCO1B3,
KANK2, KIF20A, NFIB, CD1E, LGALS13, FKBP10, CTSH, SLC39A8, ACOX2, C1R, KRR1, IGSF6, CCL5, CBX3, DBF4, NCAM1, COL4A6, TAF9B, SRGN, C9, PIPOX, DPYD, PDE10A, REG1B, KCTD3,
IPO5, SSX2IP, PSD3, PCCA, NUP107, PDGFRL, ESD, NMU, HMGN5, PJA2, SFRP1, PTCH1, CES1, TLE2, SPC25, TUSC3, ADAMDEC1, PLA2G7, HOMER2, GTSE1, BIRC5, FLNC, SORD, AK4, RMI1,
GNG10, PARPBP, CXCL14, AXL, ARHGAP6, COL6A2, NDN, FBXW2, GGH, CTNNAL1, FERMT2, TMPO, MYRIP, THAP11, RB1, EIF1AY, NCBP1, IGF1, PTPRD, CHKB, MCM6, CST3, MATN2, GNMT, CHRDL1,
LIMCH1, TYROBP, RELN, LGALS2, BMPR1A, GANAB, CCNA2, ADAMTSL3, SLC25A13, CRY1, MMP12, PRELID3B, PSIP1, SLC37A4, MYH11, TBC1D9, SUCLG2, OSBPL11, TMEM38B, PAK1IP1, SNX10, ITGB3, PRKCQ, IL7R, INSIG1,
CAND1, CYP39A1, HMGB1, DLD, THOC7, SLC26A2, PIR, HMGN4, ST3GAL6, DEFA5, EXOSC8, PRUNE2, CNPY3, PRC1, RACGAP1, ZCCHC24, LAMP5, OPA1, CBX6, ZMYM4, DKFZP586I1420, PDE4D, FECH, RGS5, TMEM109,
ZWILCH, EIF4B, ABCC4, FKTN, CBS, AMD1, EEF1A2, USP1, PSMD6, TUBA1A, PRKDC, PPP1R2, LEFTY1, NBL1, CSDE1, F12, FBXO5, TCEAL2, KIF18B, IGFBP4, PDK1, PTPA, PDZK1, NANOG, CD320

Decreased expression (248):
IFI27, CEACAM6, LTF, FOLR1, EGR1, KRT14, DSP, CHAC1, TM4SF1, IFI44L, ATF3, KRT5, ISG15, PERP, SERPINB2, HSPA1A, CD55, SERPINA1, AKR1C3, STC2, SCGB2A1, LGALS3BP, KRT19, CDKN1A, KRT17,
EGR3, S100P, OAS2, SIRT3, TACSTD2, S100A9, AREG, MX1, EMP1, ADM, FXYD3, AUTS2, KRT6A, UBE2L6, GABRP, ELANE, GSTP1, IL1B, GADD45A, KRT6B, CCN2, RCAN1, S100A14, SLPI, TUBB2A,
AZU1, DRC9, SELENOP, PEG10, TRIM22, AZGP1, RGCC, ABLIM1, RTP4, KLK5, TRIM29, PRTN3, VTCN1, MAP1LC3B, DKK1, GPM6B, KLK10, ANXA3, TCN1, CSTA, SLC2A3, SCGB1D2, FOXG1, SERPINB5, MX2,
CLDN10, NR4A2, CXCL2, COL11A1, XIC, PPP1R15A, IFI6, BTG3, ISG20, IFI44, SAT1, BIK, EPCAM, KRT16, CXCL8, SLC2A1, IFIT1, S100A8, INHBA, HBEGF, SOX9, SPRR2B, FGF13, IFI35, PTPRN2,
CEACAM1, IFIT3, TNFAIP6, GPI, KLF6, SUPV3L1, AKR1C2, LRRN3, MAGEA3, PLSCR1, P4HA2, HERC6, SH3BP4, TGIF1, OXA1L, PLXND1, CEMIP, SPRR1B, EGFL6, KIF2C, DAD1, KRT18, PPFIA1, PELI1, PMAIP1,
RNASE1, KRT7, FOSB, AKR1C1, MET, HSPA6, IRF9, DSG3, CX3CL1, TAC1, CPA3, ASNS, IFITM2, CEACAM5, HOXB2, MYOF, S100A12, HLA-B, EDN1, CD59, MUC5AC, PLK2, IKZF1, SP100, TENT5A,
ECM1, TNFRSF10B, HMOX1, PDGFD, KRT15, IFITM3, BAMBI, DDIT3, SLC3A2, SAMD9, KLK11, CYB5R2, HPGD, GJA1, CCNG2, SERPINB1, CYP4B1, INHBB, CYB5R1, GSTK1, TP53I3, CLDN7, STX3, STON1, ARHGEF2,
GPR137B, MUC16, IER5, GALNT3, PLAUR, GAB2, TPBG, EZR, LYPD3, ALOX5AP, PFKFB3, UBE3C, SERPINH1, DNAJA1, SQSTM1, HLA-F, CRIP1, IL1A, CTNNA1, SLC2A10, IFIH1, AAMDC, S100A7, EREG, NEU1,
TBX2, HLA-DRB1, EFNA1, VSNL1, SPRR1A, SLC6A14, ANXA11, PGGHG, MVP, RRAGC, NFATC3, CHMP5, NDRG1, IRF1, TUBB3, RSAD2, GRN, NQO1, CFB, RGS3, ADIRF, SPRR3, EIF4A3, CTSA, KLF4,
SCGB2A2, DNAJB1, MXRA7, MID1IP1, DHRS2, HOXB7, SFN, RPL10, RAB11FIP1, PRSS23, MPO, CCNE1, SYNE3, ZFP36, FMO2, DNAJB6, HMGCS2, CD74, PDCD6, TPP1, SHC1, NR4A1, ADD3

Gene list: PIGA
phosphatidylinositol glycan anchor biosynthesis, class A. This gene encodes a protein required for synthesis of N-acetylglucosaminyl phosphatidylinositol (GlcNAc-PI), the first intermediate in the biosynthetic pathway of GPI anchor. The GPI anchor is a glycolipid found on many blood cells and which serves to anchor proteins to the cell surface. Paroxysmal nocturnal hemoglobinuria, an acquired hematologic disorder, has been shown to result from mutations in this gene. Alternate splice variants have been characterized. A related pseudogene is located on chromosome 12. [provided by RefSeq, Jun 2010] (NCBI Entrez Gene Database, 5277)
Link: https://ncbi.nlm.nih.gov/gene/5277
